Organism: Homo sapiens
Source: Harmonizome dataset LINCS L1000 CMAP Chemical Perturbation Consensus Signatures
Set type: small molecule perturbation
Association: gene-small molecule associations by differential expression of gene following small molecule perturbation
Measurement: gene expression by L1000 assay

Increased expression (200):
RABGAP1, RBM47, MUC1, ZNF512B, HEG1, KRT8, DDX19A, SFN, LTBP2, NQO1, OLIG2, FOLR1, DENND2B, NF1, PLSCR4, CDS2, HNRNPU, URB1, AMD1, PDGFC, SMAD3, CRLF2, JMJD7, ORC2, IPO9,
PBX2P1, NOTCH2, PKM, LAMP1, KCTD7, SSRP1, NKX2-1, CRYBG2, ERO1A, MBTPS1, CYFIP1, EFCAB14, TUBB2A, COPS6, R3HDM1, CANT1, LINC01963, BRD7, GAA, ITSN1, KANK2, LUC7L2, MGST2, PGLS, LARP4B,
DNAJC2, TYRO3, MRTFB, PDGFRB, C6orf47, TCEAL4, TP53I3, FARP1, NT5C2, SERPINB5, CTPS1, MAP3K4, LMO7, PRKD3, VPS13D, PHKB, MBIP, DKC1, VGLL3, LEFTY1, PHF3, CDC42BPB, HIGD1B, P2RY2, DDX21,
TMC7, TAF15, RETSAT, KCNK3, TIMM50, TMPRSS11E, SATB1, CRNN, KCNQ1, RHCG, SH3BP5, ASPH, BACE2, NCAPG2, LMO3, IL36A, MALL, MAP4K3, RUFY3, SMAD2, PKP3, DIAPH2, RMND5B, MET, DEK,
UPF3A, RRAD, PRSS21, PANK2, TRIM16, AP1M2, AOC3, TNPO3, ATP13A3, C2orf68, CEP68, MSH6, MYH11, SFTPB, SCMH1, ENAH, PCYOX1, NOTCH3, C1QB, IQGAP1, SNTB2, DDX46, RASL10A, RRP8, ADAM9,
NUP107, CAMSAP1, VPS35, RNF138, PDE8B, TJP1, THNSL1, ACTA2, ZHX3, NAE1, ANKRD26, NAA50, FHL3, ADAT1, TMPRSS11D, DOCK9, PAQR6, CACNA1D, CHST3, SOAT1, PSMG1, LRPPRC, STX4, WNT2B, NBN,
TRIO, MFAP5, BMPR1A, RNPS1, POGK, RPGRIP1L, PALB2, SF3A3, SPDL1, SFPQ, SYNPO, RRP1B, PHF10, LIMCH1, POLD3, CAND1, SFTPA2, TRIP13, PPP1R13L, RALB, PFKFB3, ZCCHC2, AP3S2, NDNF, ADH7,
AKAP1, PUS7, PHLDA2, ZMYM3, CLCA4, NDRG3, CUL4A, SNU13, TMPRSS2, CNKSR1, EMSY, MDN1, ITGA3, PTPN12, COL4A3, GRIA2, TCEA2, AHNAK2, PORCN, CKMT2, ARHGEF18, ELK4, INTS3, SAE1, SCGB1A1

Decreased expression (238):
SLC28A3, MYCN, SIGLEC6, RPLP0, LRPAP1, RPS3A, CD8A, PNP, ATP4B, RPS15A, KDM4C, ALOXE3, ANO3, RPSA, SEC61B, YPEL1, LIPF, CBLIF, CSH1, KLK5, PMCH, CDSN, RPS27, NDUFB8, GPR88,
H2BC9, CALHM2, DDN, PPIB, GUK1, CRTAM, PRKAR2B, FAM117A, PENK, MTRF1, FMO5, RBFOX1, SLC22A11, RPS27A, CBLB, PDPN, PDIA2, HOXC11, ACTN2, FDFT1, FGF13, CNR1, C1QTNF3, SYT1, ZNF384,
ANKRD28, H2BC5, ABHD6, SFRP5, ARR3, RPLP1, FAABTP, SRPK3, CD8B, NNAT, PAK3, RHOH, SERTAD3, SELE, FSHB, CST6, CYTH4, GNRHR, CD160, PROM1, SPIB, PRKCB, HS6ST1, ANAPC5, COL21A1,
RAPGEF5, MUC6, LGALS8, RELB, AOC4P, ITGAL, SH3GL3, ZNF215, LCE2B, RPL27, CD3G, ERO1B, TXNL4B, ISCU, ST6GALNAC4, H2BC3, JHY, PMFBP1, RHBG, CALCRL, TRIM48, BMP6, CSRNP3, SLC6A15, BCL11B,
RCL1, NKG7, ABCA12, CLEC1A, BLCAP, RGS14, ELAC2, KLF1, ANGPT4, CNNM4, MINDY1, RAB4B, ABHD10, LGI2, NAALAD2, RGS9, DCXR, ARPP21, CT55, H2AC8, OSR2, HOXA1, DNM3, SEPHS2, CHPF,
LGALS2, SIX3, CD200, GABRA2, CCNA1, TRIM58, AGPAT4, DCC, NTRK1, CMKLR1, GLRX5, POU4F2, GHRHR, COL8A2, UNC5C, CYP27A1, TAGLN3, GPLD1, GPC4, C11orf21, EPHA4, PSORS1C2, SDF2L1, IFT20, TSPAN9,
HHIPL2, SERHL2, LY6G6C, GCK, CYSLTR2, NDUFA1, THRB, OSER1, POU3F1, AMPD1, ADGRG2, EIF1B, ING4, KLRD1, ITM2A, RND1, ABHD5, TM6SF1, NAA16, ABI3BP, RPL30, GPR50, GBA3, ACYP1, OTUB2,
ZNF250, CPN2, TFAM, MATN4, RPL6, SLC6A12, PECR, ATP7A, SLC38A1, ARF4, CHI3L1, EPHA7, DSC1, HSD11B1, ZNF385D, HAAO, HOXA5, NPPC, NFE2, PGRMC1, HBQ1, POU2F3, RGS2, FZR1, PLCG2,
KLHL1, RAB40C, GH1, SCLY, EIF1, PINLYP, ENOX1, H2AZ1, MTHFD2, AGO3, MAN1A1, GLRX, TXNIP, CSHL1, UNC5B, KRT2, MTERF4, WHRN, TBX21, CBFA2T3, RNF125, PRDM1, UCHL3, CRELD1, PHYHIP,
IGSF1, SPSB3, SPINK2, TDRD1, PLCB1, MYCNOS, TUBB4A, FGL2, ZNF362, CNNM1, GAL, TIPRL, MB

Gene set: BRD-K49875070
